Characterising Translational Schizophrenia-Associated Mir-1271-5P GSE148827 3
Homo sapiens, Enrichr library RNAseq Automatic GEO Signatures Human

Study: GSE148827
Set type: genes differentially expressed between conditions of a GEO RNA-seq study

Up-regulated or higher (250):
AARS1, ABTB3, AC010980.2, AC104534.3, AC136612.1, ACAP1, ACYP2, ADIPOR1, ALKBH3, ALPK3, ANKDD1B, ANKRD24, ANKRD53, ARHGAP22, ARHGAP30, ARHGEF28, ARL4C, ASF1B, ASPRV1, ASS1, ATOH7, ATP1B1, AURKA, BBS2, BEX5,
BLOC1S2, BP-2171C21.4, BTBD18, BTK, C11orf71, C18orf32, C19orf38, C6orf52, C9orf43, CA14, CBFB, CC2D1B, CCDC200, CCNA1, CCNB1, CCNE1, CD9, CDK1, CDKN1A, CENPH, CFAP276, CFB, CHGB, CHRM1, CHRNA3,
CLDND2, CLTRN, COL17A1, COL22A1, COP1, COPS7A, COX17, CPEB1, CPNE2, CTSV, CXCR2P1, DDB2, DDX25, DGKK, DOK4, DQX1, DSN1, DUSP4, DVL2, EFCAB11, EID2B, EMC9, EPB41L4B, EPCAM, EPN3,
FAM221B, FBXO33, FBXO34, FCRLB, FERMT3, FGF11, FOSB, FRG2DP, FRG2GP, FXR2, GABARAPL1, GATA4, GBE1, GCH1, GGCT, GGH, GINS1, GJD2, GLB1L, GPN3, GPR158, GPR19, GPR22, GRIN2A, GSR,
H4C11, HECTD3, HIRIP3, HMCN2, HMGB2, HOXC6, HOXD8, HS3ST2, HS3ST5, HSD17B6, HTR2B, HYPK, IER3, IGF2, IL3RA, IQCN, ITGA5, JOSD1, KCNH2, KIF2C, KRT80, LASP1NB, LIX1, LRRC63, LRRC8E,
LSM3, MAD2L1, MELK, MNAT1, MPPED2, MRPL24, MRPL33, MTHFD2, MTTP, MYCBP, MYO1C, MYO1G, MYOZ1, NANOS1, NDUFB4, NECTIN2, NET1, NFU1, NOX3, NQO1, NRSN1, NSMCE3, NTNG2, NUDT15, NUP210L,
NUPR2, OTUD1, OTULINL, PAPPA2, PBK, PEAR1, PHF1, PIGP, PLA1A, PLA2G10, PMP22, PPARG, PPP1R27, PPP1R3F, PRCD, PRKN, PRRG2, PRXL2C, PSMD10, PXDNL, RAB12, RAB28, RBFOX1, RLN2, RP11-156P1.2,
RP11-159D12.5, RP11-195C7.3, RP11-296E7.1, RP11-368M16.3, RP11-392A14.9, RP11-500M8.7, RP5-1065J22.4, RPA3, RPL29P25, RPL4P6, RPS2P32, RPS4XP16, RRAGD, RUFY4, SACK1A, SACK1C, SCHIP1, SCOC, SEPTIN1, SERPINE1, SERTM1, SESN1, SFN, SHANK3, SHCBP1,
SKA1, SKA2, SLC12A3, SLC16A11, SLC16A13, SLC6A12, SMIM30, SNAI3, SNX18, SNX18P3, SNX7, SP7, SQSTM1, ST6GALNAC2, STRADB, SV2A, SYTL3, SYTL4, TAS2R15P, TCAP, TCEAL6, TCEAL7, TG, TLE2, TLE6,
TM2D1, TMEM107, TMEM108, TMEM128, TMPRSS6, TMT1A, TNFSF13, TOMM34, TP53INP2, TRIP10, TSPAN8, TTC8, UAP1L1, VIP, VN2R17P, VSTM2A, WASH4P, WDR45B, XRCC4, ZBED11, ZBTB32, ZCWPW1, ZMYND12, ZNF418, ZNF487

Down-regulated or lower (250):
H2BC5 RP11-295P9.13 UTRN BNC2 EXOC6B IL13RA1 GAS1 RP11-291L22.9 PRAG1 MEGF6 RDH10 TIMP2 VAMP1 FZD8 B4GALNT3 PTPN14 BMP2 PPP2R2B SH3TC2 FJX1 RP11-384K6.6 ABCC4 GTF2IP20 COL1A1 STARD13
NSUN5P1 C1R COL4A1 H2BC12 WWTR1 PTPRJ SLC38A10 IRAG1 TCF7L2 AL589743.1 RREB1 ADAMTS17 LENG8 MZF1 ATP10D FREM1 OGG1 TTYH2 VSTM4 TIMP3 LRP1B QTGAL LTBP1 CPA4 RSRP1
PDGFRA PCDH17 GPC3 GJD3 PRICKLE1 LRRC37A3 TMEM100 DCN LRCH1 S1PR3 ZCCHC18 ZNF521 FAM231D LAMA1 ART4 RP11-815J4.6 FGFRL1 TUFMP1 CACNG8 DAAM2 SFRP1 KHDC4 SPDYE10 ADAMTS12 FBLN2
LMO4 SLC30A3 MIR9-1HG DAPK1 CORO6 SOX13 COL4A2 AGRN GRM7 LDLRAD3 ALPK2 ZFTA TNC LMBRD1 FZD7 BEGAIN CRYAB SRGAP1 RBM5 SEMA6A ARSJ ANKAR DDX1 PODN COL3A1
POM121L9P ADAMTS7 ADGRL3 ZNF587B COL11A1 MGP ZNF556 GRIA3 IGFBP5 RP11-848G14.5 GFRA1 NEDD9 LRPPRC WNK2 ASB9 HNRNPA3P9 ST6GAL2 MBL1P CTD-2192J16.17 GABBR1 COL5A1 KCNS1 PTX3 HGF SVEP1
ELFN1 GDF7 COL18A1 RPH3A ADAMTS2 PPFIA4 POPDC2 VCAM1 RBM19 NNT MAOA LYPD6 CGNL1 ARID5B IGFBP3 ADAMTS5 RP11-958N24.1 SPON1 LDLRAD4 RP11-226E21.4 PCDHB3 LUC7L3 MYO10 CIMIP2C PCDHA11
FGFR2 MCTP2 ACCS NTN4 MATN2 NGFR EYA4 NID1 ADORA2A LAMA5 GPRC5A LINGO4 AGPAT3 THBS1 GALNT4 NRP1 TMEM26 ADGRA2 MRPS25 DNAH9 TMEM131L SEMA5A RP11-206L10.2 FSD2 RAB7B
NSMAF PCDH18 TAFA5 ZMIZ2 NRBP2 CTD-2649C14.1 MAMLD1 NKD1 NARS1 CORIN ENKUR AJUBA HTRA1 PLEKHH2 RAB23 SGCD AC138969.4 NUAK1 AHSA2P RASSF2 PPP1R3C ANKHD1 ENGASE PALM2AKAP2 PHLDB2
TGFB2 DTNB UPB1 FAM120C ZNF552 HSPG2 FLRT3 CMAHP NOTCH3 GPRIN2 GPC4 DACT1 MAPK15 RPL23AP4 HEG1 PRSS35 WDR86 ZNF767P SORCS3 INHBA FRAS1 LHFPL6 GTF2IP13 CEMIP CNTN3
SOX9 RP11-537E18.1 KIAA1217 IGSF9 ADAMTS10 AKNA BCL2A1 ITGA4 VCAN GJA1 GDF6 OBSCN MAMDC4 TSPAN11 STX1B AQP1 SPOCK1 IGDCC4 PLPP3 H2BC21 LRRN1 NXPH2 FN1 DUOX1 WSB1
